Organism: Homo sapiens
Source: DSigDB
Evidence: expression signature from Connectivity Map microarrays

Down in HL60 cells (18):
ASPM, BUB1, CCNB1, CDC20, CDCA3, CENPA, CENPE, CENPF, DEPDC1, DLGAP5, H1-4, HMMR, KIF20A, PLK1, PSRC1, SLC35F6, TOP2A, UBE2C

Up in HL60 cells (7):
- TNFAIP3 (TNF alpha induced protein 3)
- CXCL8 (C-X-C motif chemokine ligand 8)
- EGR1 (early growth response 1)
- CCNE2 (cyclin E2)
- BIRC3 (baculoviral IAP repeat containing 3)
- NFKBIA (NFKB inhibitor alpha)
- RGS16 (regulator of G protein signaling 16)

Down in MCF7 cells (33):
CENPA UBE2S TOP2A NUP98 PIMREG CENPF H1-0 BUB1B SLC35F6 CENPE PLK1 CCNB1 HMMR TPX2 CDC20 KIF14 UBE2C NCALD GTSE1 PSRC1 CDCA3 AURKA BUB1 DLGAP5 H1-3
DEPDC1 KIF20A CDCA8 TROAP KIF23 ASPM TACC3 NDC80

Up in MCF7 cells (11):
- BTG2 (BTG anti-proliferation factor 2)
- CCNE2 (cyclin E2)
- CDKN1A (cyclin dependent kinase inhibitor 1A)
- DDIT4 (DNA damage inducible transcript 4)
- FAS (Fas cell surface death receptor)
- GDF15 (growth differentiation factor 15)
- GPR87 (G protein-coupled receptor 87)
- LY6D (lymphocyte antigen 6 family member D)
- MDM2 (MDM2 proto-oncogene)
- SESN1 (sestrin 1)
- TP53I3 (tumor protein p53 inducible protein 3)

Down in PC3 cells (11):
- KIF18A (kinesin family member 18A)
- CENPE (centromere protein E)
- CCNB1 (cyclin B1)
- KIF20A (kinesin family member 20A)
- PLK1 (polo like kinase 1)
- CENPA (centromere protein A)
- HMMR (hyaluronan mediated motility receptor)
- DLGAP5 (DLG associated protein 5)
- PSRC1 (proline and serine rich coiled-coil 1)
- AURKA (aurora kinase A)
- SLC35F6 (solute carrier family 35 member F6)

Up in PC3 cells (3):
CCNE1, CCNE2, CDC6

Compound: trifluridine
